Gene list: CPD001 MCF7 6H-zaprinast-10.0
Species: Homo sapiens
Database: Enrichr library LINCS L1000 Chem Pert
Set type: genes differentially expressed after treatment with a drug or compound
Resource: https://clue.io/

Up-regulated or higher (26):
EPB41L1 ASMT NTRK2 ARRB2 ESRRA ADCY2 AKR1C1 ASGR2 CDK5 EP300 TOR1A CD81 CDK5R1 PIK3R4 TIMELESS CBX1 NALF2 CLN3 CEP83 ACRV1 ANKRD12 DEPDC5 FXYD5 CRIM1 CASKIN2
MBOAT7

Down-regulated or lower (21):
ABR ARID4B CBLL1 CBX8 CCKBR CD24 IGF1R IGF2BP2 ITPR1 MARS1 MTHFD2 PCBD1 PCLAF PLEKHH3 PTPN21 SLC25A13 TALDO1 TANC2 TBC1D1 TCTA TEAD3
